Set: Clustered Ifnγ Cohesin-Controlled Memory GSE150196 1
Species: Homo sapiens
Database: Enrichr library RNAseq Automatic GEO Signatures Human
Study: GSE150196
Set type: genes differentially expressed between conditions of a GEO RNA-seq study

Up-regulated or higher (250):
A2M, ABCC6, ABHD16A, ACP2, ACSL4, ACSL5, ACSS2, ADAR, AKAP12, ALDH3B1, ALPK1, APOL1, APOL2, APOL4, APOL6, ARFGAP3, B2M, BCL6, BMP2, BST2, BTN2A2, BTN3A1, BTN3A2, BTN3A3, C1R,
C1RL, C1S, C3, C4A, C4B, C5AR2, CALCOCO2, CAND2, CARINH, CASP10, CASP4, CASP7, CBLB, CCND1, CD274, CD47, CD74, CDKN1A, CFB, CFH, CIITA, CNDP2, COL9A3, CSF1, CTC-479C5.12,
CTH, CTSS, CXCL9, CYLD, CYP21A2, DDX60, DDX60L, DENND3, DENND4A, DENND5A, DHX58, DNPEP, DRAM1, DTX3L, DYNLT1, ELF3, ERAP1, ERAP2, FAM111A, FAM167B, FAM8A1, FBLN5, FN1, GABARAPL1, GBP1,
GBP2, GBP3, GBP4, GBP5, GLDN, GM2A, GPR37, GSTK1, GUK1, H6PD, HAPLN3, HEG1, HELZ2, HERC6, HK2, HLA-A, HLA-B, HLA-C, HLA-DMA, HLA-DMB, HLA-DPA1, HLA-E, HLA-F, ICAM1, IDO1,
IFI16, IFI27, IFI30, IFI35, IFI6, IFIH1, IFIT1, IFIT2, IFIT3, IFIT5, IFITM1, IFITM3, IGFBP3, IL15RA, IL18BP, IL32, IL6, INSIG1, IRF1, IRF7, IRF9, ISG15, ISG20, ITIH4, ITM2B,
JAK2, KIAA1217, KLF4, KREMEN1, LAMP3, LAP3, LGALS17A, LGALS3BP, LIMA1, LMO7, LPIN2, LRP10, MCL1, MLKL, MOV10, MR1, MT2A, MTHFR, MUC1, MVP, NLRC5, NMI, NT5E, NUB1, NUCB1,
NUPR1, OAS1, OAS2, OAS3, OASL, OGFR, OPTN, PARD3, PARP10, PARP12, PARP14, PARP9, PCDH7, PHLDB2, PLAAT4, PLEKHH1, PLSCR1, PML, PPP1R12A, PSMB10, PSMB8, PSMB9, PSME1, PSME2, RAB31,
RFX5, RHBDF2, RHOU, RIGI, RIPK2, RNF114, RNF19B, RNF213, RNF24, RPS27L, S100P, SAMD9, SAMD9L, SAMHD1, SAT1, SCPEP1, SECTM1, SEMA3F, SERPING1, SHFL, SLFN5, SMPD1, SNTB2, SOD2, SP100,
SP110, SP140L, SQOR, STAT1, STAT2, STING1, SYNPO, TAP1, TAP2, TAPBP, TAPBPL, TCIM, TESK2, TFPI, TGM2, TLR3, TMEM140, TMEM219, TMPRSS3, TNFAIP3, TNFRSF14, TNFSF10, TNFSF9, TNS1, TP53INP2,
TRAFD1, TRANK1, TRIB2, TRIM21, TRIM22, TRIM25, TRIM38, TRIM5, TRIM56, TRIM69, TXNIP, TYMP, UBA7, UBD, UBE2L6, USP18, VPS13C, WARS1, WDR25, XAF1, XRN1, XXBAC-BPG246D15.9, YPEL5, ZC3HAV1, ZNFX1

Down-regulated or lower (250):
NOP56, BRI3BP, CBX2, NUCLEOLIN, TNPO1, NPM3, DNAJB1, RRM2, POP1, ALYREF, CMTM4, P2RX5, SEMA5A, CCN1, HMOX1, CYTH3, FABP5, CERK, SIPA1L2, HSPA8, FGG, ABLIM1, CDC25A, CAMKK1, LPCAT1,
HDGF, FAM216A, TLE3, COLGALT1, ADGRA3, ADAM12, UTP20, TXNDC5, CPA4, TFAP4, SGK1, FAM81A, HSPH1, TNFRSF12A, DKC1, FBN2, TRAP1, NPM1, TMEM201, THBS1, ANP32A, CHORDC1, SLC39A14, GINS2, SLC35F2,
TIMP3, SLC29A2, UCK2, LDHA, NAT10, MYC, SSRP1, SRPK1, HMGA1, PPP1R14B, COL12A1, CAPN2, PDE2A, CAV1, TTF2, TBC1D4, NUDC, NCS1, NT5DC2, TTLL12, ABCF2, LPL, HSP90AB1, IMP4, SKP2,
MTURN, SRI, SRM, ANXA3, SDC1, CDC20, SACS, PFKM, GOLGA8N, JPT1, WNT10B, KRT80, RAN, TUBB, AIMP2, CXCR4, RRP1B, SLC27A4, DDAH1, BCL6B, GDF11, BIRC5, PDCD5, C1QBP, SLC7A1,
ADAMTS1, HSPD1, EIF3B, PFAS, ETS2, EIF4A1, WWC1, PAICS, PTDSS1, EEIG2, SLC25A19, KIFC3, STC2, SLC43A3, MTCL2, UNG, WDR5, BLMH, GFOD1, LYAR, TRIM28, UBTF, SACK1D, IMPDH1, SPTBN2,
CENPV, KANK1, NOLC1, HGH1, WNT5A, HNRNPAB, ADISSP, POLR1B, IPO5, TFPI2, BZW2, PGAM5, RPL7L1, PYGL, PRMT3, NLN, PAQR5, TINAGL1, PPM1G, SDC2, SIGMAR1, PKP4, PUS1, EPAS1, RRS1,
TUBA1B, B4GALT2, COTL1, NEK6, LRIG1, RANBP1, STIP1, KBTBD11, WDR77, CDC45, PPIF, PEG10, DDIAS, GNL3, AGPAT5, WDR43, TSR1, GEMIN4, NOP16, TNFRSF10D, SVIL, ARHGAP11A, NUP188, VAT1, IGFN1,
PLPP2, RAB30, LAMA4, MRTO4, IMPDH2, EBNA1BP2, VDAC1, CHST11, PRG4, WNT7B, TFDP1, ALDH1B1, TCOF1, TWNK, TRIP13, PUS7, TOMM40, FHL1, TUBB3, OTULINL, ENTR1, CAD, FTH1, CLN6, ODC1,
MCM10, MYBBP1A, MYBL2, HSPA1A, GPATCH4, HPDL, CTPS1, KPNB1, FKBP4, F2R, BMP6, RCC1, MICAL2, HDHD5, POLR1G, MANEAL, SFXN4, UHRF1, AKAP1, TM4SF1, LDLRAD3, JPT2, EFEMP1, PRMT1, NPTX1,
SLC29A1, CABLES1, GEMIN5, XPO5, ST3GAL1, CD83, TOMM5, PA2G4, CCDC86, CCT5, RAD54L, PAK1IP1, EGFR, MPZL1, ASPNAT, PDCD11, PABPC4, PNP, VDR, NLE1, HSPA1B, NOP14, MAT2A, CA12, HSPA2
